Organism: Rattus norvegicus
Source: Enrichr library DrugMatrix
Set type: genes differentially expressed in rat or human cells and tissues after a compound
Resource: https://ntp.niehs.nih.gov/drugmatrix/

Up-regulated or higher (297):
Acta2, Vps51, Stt3b, Bdh2, Rbpms, Tmem252, Fat1, Btbd2, Pah, Csde1, Rps20, Tsc22d1, Cdv3l1, Hpn, Tmem205, Coa5, Atp5f1c, Mpp1, Glb1, Lrpap1, Slc38a2, Nr1h4, Papss1, Arhgap27, Ctdsp1,
Agxt2, Txnip, S100a4, Wdfy1, Phb2, Isg20l1, Ednrb, Ubr4, Tgoln2, Nedd4, Cldn3, Bri3, Hnrnpk, Gstt3, Gda, Vamp2, Etnk1, Folr1, Ptcd3, Tpm4, Degs1, Gramd1b, Nf1, Chst10, Psmd3,
Furin, Tbce, Wdr1, Ddx6, Jade1, Csrp1, Prph, Krt7, UGT1A6, Dab2ip, Tpcn1, Aadat, Cdk5rap1, Ndufs7, Cyp2c6, Acaa1b, Akap4, Tln1, Lamtor1, Ndufa3, Dpp7, Plcg1, Epcam, Pnpla2, Tpt1,
Prdx1, Tnf, Sptbn1, Mif, Stat3, Bmpr2, Acsm2, Arl8a, Uty, Wbp1l, Cstb, Id2, Pdk2, Cryab, Cyp4a8, Tnfrsf12a, Cdc42, Hmga2, Klf7, Slco4a1, Prelid1, Gsta2, Bach1, Pfdn1, Med25,
Mtarc2, Dsp, Glul, Ccnt2, Mmp2, C1qbp, Smad5, Asic3, Mag, Banf1, Stard10, Clp1, Ltap1, Amfr, Adora3, Arhgef7, Src, Ndufb11, Eif5, Zfx, Popdc2, Cmbl, Herpud1, Dus1l, Slc25a45,
Usp2, Qki, Srsf5, Inhbe, Rps17, Slc6a18, Palm2akap2, Defb1, Slc37a4, Dapk1, S100a1, Khk, Slc49a4, Galnt11, Fhl1, Ethe1, Gclc, Thnsl2, Dusp7, Ctsl, Isyna1, Foxa3, Anxa1, Ephx1, Eps8,
P4hb, Pck1, Rps8, Fkbp5, Rpl23, Hadhb, Pts, Tacr1, Ptprj, Scn4a, Ccng1, Cfl1, Cryz, Nptxr, Ahdc1, Rbbp7, Grhpr, Cpne3, Pxmp4, Slc6a8, Trak1, Psmd11, Maf, Igf1r, RGD1564906,
Jagn1, Gldc, Odc1, Gdf15, Tns1, Atp6v0b, Rps3a, Tagln, Galnt2, Mecp2, Adh1c, Ugdh, Msl2, Uso1, Serpini2, Kcna2, Dusp2, Ncbp1, Xylb, Myh9, Rin2, Ccnk, Emc3, Nit1, Kiaa1191,
Cisd1, Agpat1, Slc2a5, Txn1, Umod, Sat2, Rpl32, Dnajb9, Psma6, Son, Klf9, Ppp4r3a, Gamt, Slc22a18, Ntmt1, Pecr, Capn15, Rab17, Slc7a7, Tsku, Kti12, Stradb, Cxxc5, Gpx3, Creg1,
Prodh2, Akr1b1, Gnb1, F5, Gstm1, Gsta3, Mgst1, Rab11fip5, Pbld1, Tob2, Slc17a5, Clcn1, Rai14, Mgp, Tgm2, Puf60, Snx5, Snw1, Alb, Zdhhc20, Tsc22d4, Lyplal1, Pcsk7, Ephx2, Pias1, Ghdc,
Ppp1ca, Bsg, Cpeb4, Baat, Plec, Ipmk, Hand1, Pgap6, Sgta, Cdip1, Cpt1a, Orm1, Sert1, Rapgef5, Med1, Auh, Col4a5, Mrps5, Abcc1, Tmem39b, Brd2, Psat1, Ndrg1, Cyb5a, Ldhb,
Trim28, Maf1, Arrdc1, Abcc4, Prss8, Gatm, Myo9b, Atp2b1, RGD1561181, Glod5, Slc4a4, Plac8, Mmp11, Gabarap, Hrg, Uap1l1, Flna, Comt, Slc7a9, Cib1, Chd4

Down-regulated or lower (303):
Abhd17c, Acaa2, Acadl, Acadm, Acat1, Acss2, Acy1, Adamts1, Adi1, Ak2, Ak3, Akr1a1, Ankmy2, Ankrd13c, Anp32a, Anp32e, Anpep, Apcs, Arl2bp, Arl6ip5, Arl8b, Armc10, Arpin, Atp1b1, Atp1b3,
Atp5f1a, Atp5mc1, Atp5mc3, Atp5pb, Atp5po, Atp6ap2, Atp6v1a, Atp6v1f, Atrnl1, Babam2, Bend5, Bkgd, Bmal1, Bola1, Btbd1, Btg2, Bzw1, Calm2, Calml4, Camk1, Canx, Cbs, Ccdc126, Ccl6, Ccni,
Cd63, Cd74, Cdc50a, Cdc5l, Cdhr5, Cdipt, Cela1, Cggbp1, Chchd3, Chmp5, Chordc1, Cidea, Cisd3, Clns1a, Cltrn, Cmpk1, Cmtr1, Cndp1, Coprs, Cops2, Cops6, Cotl1, Cox19, Cox5a, Cox7b,
Crym, Cs, Ctbp1, Ctsf, Ctsh, Cx3cl1, Cxcl12, Cycs, Cyp2e1, Dao, Dctn5, Dcxr, Decr1, Depp1, Dhrs1, Dio1, Dynll2, Echs1, Eif4g2, Emc10, Erlin1, Ezr, Fads1, Fahd1, Fahd2a,
Fbln5, Fmc1, Fuom, Fxyd2, Fzd5, G6pc1, Gadd45a, Gclm, Ggh, Glyr1, Gng13, Gpm6a, Grn, Gstp1, Gucy1b2, Gyg1, Haao, Hao2, Hexa, Hmgn3, Hnmt, Hsd11b2, Hspa4, Hspa5, Hspa8,
Hspe1, Ibsp, Ier2, Igfbp5, Inmt, Ip6k1, Irf2bpl, Jun, Kank1, Kifc1, Lactb2, Lage3, Lamp1, Ldhal1, Lgals3bp, Lhpp, Lias, LOC100910973, LOC103690178, LOC302085, LOC690109, Lrp2, Marcks, Mdh2, Mfn2,
Micos10, Mogs, Mpc1, Mpnd, Mrfap1, Mrpl16, Mrpl27, Mrpl28, Mrpl41, Mrps23, Mrps33, Mrps35, Msrb1, Mtmr6, Ndufa10l1, Ndufa5, Ndufb10, Ndufb8, Ndufv2, Nedd8, Nfe2l2, Nherf1, Nlgn2, Nme2, Nnt,
Nomo1, Npm1, Nr0b2, Nudt4, Nudt7, Ola1, Osgin1, Ostf1, Pcbp1, Pccb, Pdia3, Pdrg1, Pgam1, Pgcka1, Pgk1, Pgls, Pgrmc1, Pkig, Pklr, Plau, Plbd2, Plekha6, Pnrc1, Ppp1r1a, Prlr,
Psma4, Psma5, Psmd6, Ptger3, Ptgr2, Rab11a, Rab29, Rack1, Ran, Ranbp1, Rbp1, Ren, Rhoa, Rida, Rnasek, Rnf10, Rnf7, Rnps1, Rpl10, Rpl10a, Rpl12, Rpl39, Rpl6, Rps15, Rps19,
Rps6, RT1-Da, S100a16, Samm50, Scoc, Sdcbp, Sdf4, Sdhb, Sdhd, Sec31a, Selenof, Selenop, Septin4, Serp1, Serping1, Skap2, Slc19a1, Slc22a1, Slc22a12, Slc25a25, Slc25a30, Slc35b3, Slc3a1, Slc7a12, Slco1a1,
Smim7, Snrnp27, Snx6, Sod1, Sod2, Sostdc1, Sparc, Spp1, Spp2, Sptlc1, Srrm2, St3gal6, Stx7, Sub1, Swi5, Sypl1, Tbca, Tceal8, Tceal9, Tcp1, Tff3, Thada, Thap4, Timm10, Tmem183a,
Tmem223, Tmem256, Tmem50a, Tsen34, Tspan3, Tubb5, Txndc15, Tyro3, Uba2, Ubl3, Ubqln1, Ubxn6, Uck1, Ucp1, Uqcrc2, Uqcrh, Urod, Vdac2, Vdac3, Vps29, Washc3, Wsb2, Xpo7, Ybx3, Yipf1,
Zfand6, Zfp36, Zfp36l1

Set: Oxcarbazepine-1600 mg/kg in CMC-Rat-Kidney-5d
